Gene set: Docetaxel (Trihydrate)_NCI-H2122
Species: Homo sapiens
Database: Harmonizome dataset Tahoe Therapeutics Tahoe 100M Perturbation Atlas
Description: Docetaxel (Trihydrate) perturbation in NCI-H2122 cell line (Tahoe Therapeutics)
Set type: drug perturbation
Association: gene-drug perturbation associations by differential expression of gene following drug perturbation
Measurement: gene expression by RNA-seq

Increased expression (100):
LOC102724023, KCNMA1, MT2A, TRIO, HLA-B, IGF2, PRRC2C, RPLP2, FAM13A, CANX, PTMA, SREK1, RPL5, ASCC3, RPL38, EGFR, TMSB10, PNISR, RPS6, NDRG1, SCAPER, CSDE1, CTNND1, EPS8, LUC7L3,
AKT3, CALM2, ITGB1, HSP90B1, SNX9, VIM, RPL28, CELF1, RYBP, RPL23, STAG2, HIF1A, RPL34, BHLHE40, SMC3, RAB1A, CTBP2, SPTBN1, DDX1, MYOF, CD63, EML4, NAP1L1, KMT2A, RPL36A,
AFF4, HSPD1, PDPK1, DCP1A, SDK1, RACK1, RPL19, FNBP1, CENPF, AKAP12, DNAJC5, CAPZA2, HILPDA, CALR, KDM3A, RPL9, HNRNPH1, HELZ, YY1, RPS5, ZC3HAV1, PDK3, FAM162A, EIF1, RPLP1,
TNRC6B, B2M, RBPJ, ELF2, HNRNPDL, TPT1, SCAF8, USP3, RALA, OGT, FBXW7, GCNT2, ZNF148, HIP1, LOXL2, PFKFB4, SERPINE1, ARRDC3, RPS6KA3, PTK2, TXNRD1, SCAF11, SET, MMAB, HSP90AB1

Decreased expression (100):
- PDE4D (phosphodiesterase 4D)
- FN1 (fibronectin 1)
- SEC31A (SEC31 homolog A, COPII component)
- S100A9 (S100 calcium binding protein A9)
- ZMYND8 (zinc finger MYND-type containing 8)
- ROBO2 (roundabout guidance receptor 2)
- PITPNC1 (phosphatidylinositol transfer protein cytoplasmic 1)
- EZR (ezrin)
- RABGEF1 (RAB guanine nucleotide exchange factor 1)
- ASPH (aspartate beta-hydroxylase)
- GPC6 (glypican 6)
- DSCAM (DS cell adhesion molecule)
- KRT17 (keratin 17)
- EXT1 (exostosin glycosyltransferase 1)
- JMJD1C (jumonji domain containing 1C)
- KYNU (kynureninase)
- MYO1E (myosin IE)
- THBS1 (thrombospondin 1)
- PTPN12 (protein tyrosine phosphatase non-receptor type 12)
- MAML2 (mastermind like transcriptional coactivator 2)
- NT5C2 (5'-nucleotidase, cytosolic II)
- MBD5 (methyl-CpG binding domain protein 5)
- MGAT5 (alpha-1,6-mannosylglycoprotein 6-beta-N-acetylglucosaminyltransferase)
- NKD1 (NKD inhibitor of Wnt signaling pathway 1)
- ATP2C2 (ATPase secretory pathway Ca2+ transporting 2)
- ERBIN (erbb2 interacting protein)
- GOLGB1 (golgin B1)
- MED13L (mediator complex subunit 13L)
- SIK3 (SIK family kinase 3)
- CD55 (CD55 molecule (Cromer blood group))
- CAMK2D (calcium/calmodulin dependent protein kinase II delta)
- CYRIB (CYFIP related Rac1 interactor B)
- SLC12A6 (solute carrier family 12 member 6)
- GRIK5 (glutamate ionotropic receptor kainate type subunit 5)
- ASH1L (ASH1 like histone lysine methyltransferase)
- EXOC4 (exocyst complex component 4)
- EFNA5 (ephrin A5)
- RCOR1 (REST corepressor 1)
- TSHZ2 (teashirt zinc finger homeobox 2)
- ELL2 (elongation factor for RNA polymerase II 2)
- KMT2C (lysine methyltransferase 2C)
- ADNP (activity dependent neuroprotector homeobox)
- ERO1A (endoplasmic reticulum oxidoreductase 1 alpha)
- RNF19A (ring finger protein 19A, RBR E3 ubiquitin protein ligase)
- CYP1B1 (cytochrome P450 family 1 subfamily B member 1)
- CAPN2 (calpain 2)
- AGO2 (argonaute RISC catalytic component 2)
- CADM2 (cell adhesion molecule 2)
- RNF145 (ring finger protein 145)
- ARB2A (ARB2 cotranscriptional regulator A)
- BIRC6 (baculoviral IAP repeat containing 6)
- LRMDA (leucine rich melanocyte differentiation associated)
- ABHD17C (abhydrolase domain containing 17C, depalmitoylase)
- DSPP (dentin sialophosphoprotein)
- GBE1 (1,4-alpha-glucan branching enzyme 1)
- NPC1 (NPC intracellular cholesterol transporter 1)
- CSNK1A1 (casein kinase 1 alpha 1)
- MAML3 (mastermind like transcriptional coactivator 3)
- PARD3 (par-3 family cell polarity regulator)
- CEACAM5 (CEA cell adhesion molecule 5)
- KDM6A (lysine demethylase 6A)
- GNPDA1 (glucosamine-6-phosphate deaminase 1)
- ERC1 (ELKS/RAB6-interacting/CAST family member 1)
- RORA (RAR related orphan receptor A)
- NIPBL (NIPBL cohesin loading factor)
- SIPA1L1 (signal induced proliferation associated 1 like 1)
- CPEB4 (cytoplasmic polyadenylation element binding protein 4)
- MAST4 (microtubule associated serine/threonine kinase family member 4)
- GRAMD2B (GRAM domain containing 2B)
- KDM2A (lysine demethylase 2A)
- DIAPH1 (diaphanous related formin 1)
- NCOA3 (nuclear receptor coactivator 3)
- SMC5 (structural maintenance of chromosomes 5)
- CMIP (c-Maf inducing protein)
- RAB10 (RAB10, member RAS oncogene family)
- MSI2 (musashi RNA binding protein 2)
- ARIH1 (ariadne RBR E3 ubiquitin protein ligase 1)
- VPS13C (vacuolar protein sorting 13 homolog C)
- CEMIP (cell migration inducing hyaluronidase 1)
- SOS1 (SOS Ras/Rac guanine nucleotide exchange factor 1)
- SEMA3C (semaphorin 3C)
- ESYT2 (extended synaptotagmin 2)
- INTS6 (integrator complex subunit 6)
- LOC112694756 (uncharaterized LOC112694756)
- ATOSA (atos homolog A)
- HERC4 (HECT and RLD domain containing E3 ubiquitin protein ligase 4)
- RAI14 (retinoic acid induced 14)
- SNX14 (sorting nexin 14)
- N4BP2L2 (NEDD4 binding protein 2 like 2)
- GFPT1 (glutamine--fructose-6-phosphate transaminase 1)
- GNB1 (G protein subunit beta 1)
- ENO1 (enolase 1)
- TAF1D (TATA-box binding protein associated factor, RNA polymerase I subunit D)
- ANXA2 (annexin A2)
- MAPK6 (mitogen-activated protein kinase 6)
- PRKCA (protein kinase C alpha)
- ARHGEF12 (Rho guanine nucleotide exchange factor 12)
- RPL35A (ribosomal protein L35a)
- RNF213 (ring finger protein 213)
- PDIA3 (protein disulfide isomerase family A member 3)
